Organism: Homo sapiens
Source: CM4AI KOLF21J CRISPRi Gene Perturbation Atlas, Harmonizome

Up-regulated genes (223):
IZUMO4 F5 SHISA3 PYCR2 LGALS12 ERAS ITIH2 ARMCX5-GPRASP2 CYP2C19 SLC39A8 CMC2 SMAD4 PEAK3 TAL2 AOC3 MYH6 ST3GAL3 TRUB2 SIGLEC7 CXCL2 KRTAP13-4 SDS SCNN1D OR10AG1 BDKRB1
ARHGAP20 LRRC56 EFCAB3 CD151 RANBP17 SPMIP3 C5orf58 ISLR ABCA8 HLA-DPA1 SEPTIN4 NTN5 CYP26C1 GPR150 ZNF780A PTEN GPER1 CACNG5 SLC5A7 AQP1 HTD2 MYL7 BTNL9 KANSL1L DNAH12
LRRC36 OR52E5 APOB LENEP SULT1A4 GLUD2 CYP2W1 FAIM2 TECRL ZG16 TCF21 CCNB3 PPME1 STYXL2 PTMA PES1 ATF6 SPAAR ANGPTL8 MZB1 TEX19 ZNF471 NXPE1 LY6S F2
LOC124900192 TSLP A1CF ZNF593OS SIK1 TRAPPC3 ARSI NPIPA9 GRIA2 COLEC10 ELOVL5 PRSS33 HTR3E PEX1 NUTM2A ITGA2B PRDM7 MT1M SPMIP8 HBZ PDE3B OR14A16 RSPH10B2 GPR149 ZNF703
GPR26 ISLR2 PPIP5K2 PRB3 GTF2A1L TLR6 VTCN1 DLK2 CD8B DHRS9 ITGB1 SAMD5 GRIN1 CLK2 NUDT18 KRTAP5-2 PRSS21 NT5DC4 ANKRD55 TMEM37 ADCY3 GPR142 LCNL1 POU2F3 ZPBP
NEU4 PCDHGA12 OVCH1 AHSP GZMM TIMM29 UGT2B7 FOXJ1 VWC2L CHAD CTSS TSPAN32 THAP5 SDR16C5 SYT15 PCDHGA11 PODN SLX1B P2RX6 ANKRD34A MPP7 OR56A4 MARCOL PKP1 PRSS54
EMP1 ALG10B CD300E HORMAD1 GLRA1 GLT8D2 UMOD ATP8B4 SLC6A17 PCDHGA7 GRAPL CPQ PIRT SPRR2F FGF10 ASIC3 DMP1 ZNF404 SLC20A1 KCNIP4 AQP3 PAX7 FAM178B ERFL CWH43
KLK14 DQX1 SS18L2 ARL13A GRXCR2 GBP3 FIMP1 PCIF1 ITIH4 YEATS4 RHOJ ZNF558 TEX14 LAMB4 TMEM190 LINGO1 ALDH1L1 WNT11 SIN3B FAM151A KLLN KRABD3 LCN2 MYL10 SCMH1
TMEM179 SLCO2B1 TMCO2 ALG13 GRK7 OR6B1 CLEC4C RGPD4 HYPK HAPLN2 ERVV-2 NPIPB15 SLC52A1 KLHL1 DNAI1 MOCOS SLC26A11 SIX2 PF4 SYT1 SLC5A1 KCNN4 SPRN

Silenced gene: RNF34
